Organism: Homo sapiens
Source: Harmonizome dataset LINCS L1000 CMAP Signatures of Differentially Expressed Genes for Small Molecules
Set type: small molecule perturbation
Association: gene-small molecule associations by differential expression of gene following small molecule perturbation
Measurement: gene expression by L1000 assay

Increased expression (71):
CXCL8, RNF167, SERPINE2, TXN, SLC16A3, RPS4Y1, AKR1C2, GPX3, HSPA2, SERPINB2, ANXA1, ITM2A, PGD, SATB2, PIR, LMO2, CD163, PLA2G2A, UGDH, HSPA6, HMGCS1, AKR1C1, TFPI, ABHD4, ABCB6,
1060P11.3, KDSR, KDM5D, ADM, GCLC, SERPINB5, S100A9, MMP7, KCND3, KLF4, MAP2K3, RHOBTB3, FOSL1, CXCL6, TNFAIP6, TENT5A, AKR1B10, LTF, UCHL1, MPO, DENND1B, S100A8, ME1, SLC7A11, CRYAB,
GABARAPL1, TXNRD1, AOX1, TFPI2, DUSP5, KRT6B, GLUL, S100P, ALDH3A1, HMOX1, KRT6A, NQO1, RAD23B, ELANE, EMP1, ID4, TNFAIP3, GCLM, GPX2, ZFAND5, GPI

Decreased expression (24):
ANXA3, BEX3, CCN1, DENND2D, ETS2, EVI2A, FBP1, FUT8, H2AZ2, HES1, HNMT, ITGA3, LRIG1, MECOM, MLPH, PEG10, POU2AF1, PRKCD, SEMA3C, SULT1C2, TMSB15A, TNS3, TSC22D3, VIM

Set: BRD-A15914070_-666_MCF7_6.0_h_10.0_um
